Silenced gene: VPS26C
Species: Homo sapiens
Database: CM4AI KOLF21J CRISPRi Gene Perturbation Atlas, Harmonizome

Up-regulated genes (247):
HORMAD1, FGF17, S100A5, HSD17B1, MILR1, DMRTC1, PDF, PTPN22, GOSR1, GOLGA7B, CACNA1H, GRAPL, KCNJ2, LY6L, GTF2H5, ASCL2, ARMC7, BMX, MTNR1B, TAS2R1, ZNF726, VAX1, OR6N1, TOP1MT, ZAR1L,
FAM237A, UNC13C, RAB35, LGI3, PTBP3, TTC21A, NEK11, FAM163A, TBC1D26, SPINK9, ZMYND15, BTC, PNP, SUPT20HL1, SFXN3, TMEM52B, GADL1, RNF181, RFPL1, CLNK, GRK1, CLEC5A, ERICH6B, SIDT1, CD28,
HMX1, NPFF, PRSS38, BDKRB2, DNHD1, NOTUM, ANO6, TACR2, TERF2, PSMA8, CD22, AKAP9, OR13A1, DYNLRB2, DNAI7, NMNAT2, ASXL3, TDRP, RBM20, SLC6A3, GET4, TTBK1, NAP1L5, CPB2, OR51B5,
EMP3, IFIT2, TBX21, SGCA, ABCC11, EHD2, JAML, SETSIP, MMP28, BPIFB1, TMEM108, CX3CL1, TSSC4, CDHR4, TGM3, TLX2, GP1BB, HSD17B8, FLAD1, RNASE11, MAJIN, DUOXA1, IL19, MYLK2, NRGN,
WNT9B, PDE6A, COXFA4, OR9H1, IGFL3, TBX1, HBS1L, ZNF366, OR4M2, AVPR1B, NT5DC4, RP1, SLC6A17, IL37, C17orf113, AKNAD1, C9orf50, UMODL1, RNF17, IFITM2, MBD3L3, CHAD, CYP2E1, CBLN3, YIPF7,
C12orf75, TMEM86B, FAM90A20, IRX4, FOXN2, LY6S, HNRNPUL2, FAM216B, PGLYRP2, ANKRD2, KCNJ1, PLVAP, ASTL, SNAI1, DEFB136, MAB21L1, CCDC102A, CSF1R, HSD17B13, ADAM20, LONRF3, HSPB9, NUTM2B, NXNL1, BIRC2,
ITGB2, OR52N2, MYOCOS, EED, SFTA2, TUBB8, SH2D1B, DRC1, FAM209B, MZB1, CLEC4G, ODAPH, C22orf42, SLC6A16, EPX, KCNA5, APOL6, LMNTD2, AKR1E2, PPP1R14C, NFILZ, CDH17, BRMS1, SLC25A45, ADAM7,
TUB, UCN, CARD6, MISP, BTG4, C20orf204, LOC112694756, OR2L5, SDR9C7, AANAT, OVOL3, OSM, IRF8, ZNF705A, TMIGD3, C11orf24, MYMX, TMIGD2, MKRN3, SLC4A9, MEIOB, SSTR5, CELF3, SYNE1, CCDC166,
ZDHHC1, IL1R1, POTEF, IFT27, MPL, SPAG6, GLYAT, IDO2, PKD2L1, SLC6A13, CYLC1, PPP1R3A, CPHXL, KALRN, C11orf91, ARMCX5-GPRASP2, TRIM67, ARHGEF38, PTK6, CCDC9B, NKX6-3, SERP2, BMI1, ZIC4, TCP11X1,
EBI3, HNF1B, MYBPC1, GNRH2, AHSG, SLC12A3, NMUR1, KCNA2, ENTPD3, FKBP1B, CARD18, INTS11, C3AR1, CLEC2A, DMRT3, SPATA31G1, OR2AJ1, CRHBP, ADGRA1, MARCHF11, FCGR3B, PCDHB15
